Organism: Homo sapiens
Source: Enrichr library LINCS L1000 Chem Pert
Set type: genes differentially expressed after treatment with a drug or compound
Resource: https://clue.io/

Up-regulated or higher (177):
FBXW10B, ASXL2, MLNR, NENF, P4HA2, ITGB1, HTR3A, FOXN1, DBI, SFI1, ZKSCAN5, BAP1, APOO, SOX4, EYA1, ST6GAL1, NUP93, MBNL1, ARHGAP28, CD93, CACNA1D, CRKL, DUSP3, SPICE1, ATP2A3,
EI24, PPP2R5B, FAM234B, SLC30A3, FGA, TAF1A, PPP1R7, DCN, CNTNAP2, SERPINA6, CEP104, EHBP1, CACNA2D3, DDX28, DYRK1B, KERA, NR0B1, HCRT, ITCH, EVL, ADAMTS7, CBX3, STUB1, OPRM1, SMARCC1,
ATG12, KRT4, BCL7C, DTNA, KIRREL1, IL16, DPM2, IGKC, COPS7B, SIRT3, LSM14A, MYL9, CFH, WDR44, GRIK1, CDC14B, GAPDH, PDS5B, GFRA2, HAVCR1, AQP1, MIS18A, LIMCH1, AHNAK, KIF5C,
TRAM2, DNAAF2, PNP, PRCP, HTATSF1, TNFAIP8, RAD50, ITGA6, ODR4, NXT2, WASF3, ATP5F1D, ELAC2, FBLN1, CCND2, L1CAM, ELF5, C1orf116, NTRK2, CA5BP1, KLHL26, CHTOP, MTMR8, DNAJC24, DDX4,
ACTB, BBS4, NR0B2, SZRD1, MATR3, SLC26A1, TMEM97, A4GALT, QTGAL, CDKN2A, APMAP, ARHGAP6, PNLIPRP2, ADRA1A, GPR137, GUCY1B1, CTBP1, INKA2, LAMB4, CCL25, B3GALNT1, OGFRL1, RBMS1, EDA, PTK2B,
RREB1, WSB1, TMT1A, PSIP1, A2M, CCDC59, DNASE1L1, BRD3OS, WASHC3, PLSCR2, TMCC1, MPIG6B, GTPBP3, GARRE1, H2BC4, ANKRD12, XPNPEP1, OTOF, EED, CHML, PKLR, KIF18B, BBIP1, ATP6V1E1, CES3,
ATXN10, HNF4G, ADAM22, SULT1E1, MARCKS, C11orf71, NPAS2, CDK4, ARL6IP4, KDM4B, FXYD3, ADSS2, GYS1, SMC1A, ANKRD36BP2, KLF9, LOX, FAM174C, PAIP1, DDB1, TAF6, ANP32A, ERBB3, BAG4, ITGA2B,
UBQLN2, P4HTM

Down-regulated or lower (199):
ABO, ACSBG1, ACSL5, ADAM20, ADH5, ADI1, ADRB2, AFM, AKAP1, AKAP10, AKAP9, AKR1C1, AKR7A3, ALDH8A1, ANGEL2, ANK2, AP3D1, APOBEC3G, APOC4, APOD, APRT, ARHGAP15, ARHGAP32, ARHGAP33, ARMC9,
ARPP19, ASAP3, ASGR2, ASH1L, ATP2A3, ATP2B2, ATP7A, ATP8A1, ATP8B2, ATRX, B3GAT1, B4GALT1, BBC3, BCR, BHLHE40, BLNK, BLOC1S1, BRCA2, BUB1, C19orf53, CALM1, CALM3, CANT1, CASKIN2, CASP2,
CASQ2, CCDC144A, CCHCR1, CCL5, CD24, CD40, CD52, CD81, CD84, CDC14B, CDC5L, CDH2, CDK6, CDKL3, CDY1, CEBPD, CENPC, CEP43, CFAP410, CHRNG, CLDN18, CLEC7A, CLTB, CORO1A, CPA4,
CPNE6, CR2, CREB1, CREM, CRYGA, CRYGB, CRYGC, CRYZ, CSNK2A1, CSPG4, CSTF1, CX3CL1, CYLD, CYP2W1, DBP, DCAF6, DCC, DCP1A, DENR, DHRS2, DIAPH1, DICER1, DIDO1, DIO3, DPH5,
DUSP22, DYNC2LI1, EDN3, EEF1A1, EEF1G, EHMT1, EIF3M, EIF5A, EMC9, EML3, EMP1, EPRS1, EPS15L1, ESRRA, EVA1B, FADS2, FAM135A, FASTKD2, FBP2, FIS1, FN1, FRMPD4, FUBP1, FXR2, FZR1,
GABPB1-IT1, GALNT10, GDF11, GDPD5, GGA1, GHR, GHRHR, GJA4, GMDS, GNAI2, GNG13, GPATCH8, GRN, GSTM1, H2BC8, HBB, HBQ1, HDLBP, HESX1, HFE, HLA-DRB6, HMOX2, HSD17B12, IFRD2, IHH,
IL22RA1, IL27RA, JMJD7, KCNJ13, KDSR, KIT, LYRM1, MBNL2, MISP, MMP1, MNAT1, MOG, NAV2, NDUFAF5, NUP133, OXSM, PACSIN3, PAK4, PAK6, PECR, PLS1, PMM2, POLG2, PSMG1, PTPN21,
RAB27A, RADX, RETREG2, SKP1, SMARCA4, SNHG20, SPP1, SRC, STXBP2, TCAF1, TMEM258, TOP2A, WIPI1, ZDHHC6, ZNF783, ZNF787, ZNF79, ZNHIT2, ZNHIT3, ZNHIT6, ZSCAN12, ZSCAN16, ZYX, ZZEF1

Set: CPC017 ASC 24H-digoxin-10.0
